Organism: Mus musculus
Source: Enrichr library HDSigDB Mouse 2021
Set type: gene signatures collected for Huntington's disease research
Resource: https://www.hdinhd.org/

Genes (159):
Fgl1, Asns, Cpb2, Cfi, Vcan, Plscr1, Socs3, C2, Crybb3, Mustn1, H6pd, Alpk1, Ift122, Bbs9, Cxcr2, Tnfsf12, Saa2, Comt, Cobl, Atp11a, Slc27a5, Smpd3, Saa4, Slc10a2, Irf9,
S100a8, Hrg, Slc13a5, St3gal3, Slc39a1, Il17ra, Apcs, C4b, Il13ra1, Scara5, Cfhr4, Vtn, Nos1ap, Skap2, St3gal1, Itih1, Haus8, Il36g, Ppp4r4, Sbno2, Serpind1, Plxnb1, Ank2, Lsm6, Cyb561,
Osbpl9, Clu, Nfasc, Galns, Habp2, Mmp8, Steap4, Reep5, Itih3, Jak3, Rnase4, Serping1, Dpp7, Spink1, Sel1l3, Fosl2, Ttc39a, Litaf, Il1r2, C9, Plg, Ak7, Hpx, Qsox1, Fas,
Btg2, Serpinf2, Fgfr1, Bmper, Tfr2, Prg4, Prdx4, Tpm1, Dnajc12, Aig1, Fam3c, Septin5, Cd302, Tacc2, C8a, Cmtm6, Fgg, Cd177, Grn, Fabp12, Lysmd2, Cpn2, Cp, Uap1l1, Psen1,
Prtn3, Lbp, Cfb, Tm4sf4, Fga, Fmn2, Bbs12, Ahsg, Tcirg1, Tesl2, Serpina10, Tmem176a, Hunk, Fgb, Fam25a, C8b, S100a9, Serpina11, Nr2c1, Pdia5, Stat3, Dzip3, Scn8a, Sebox, Cxcl3,
Tff3, Ambp, F9, Spata46, Fndc3b, Ang6, Enho, B3galt1, Syne4, Grm8, Nfkbiz, Slc3a1, Rbp1, Ifitm2, Isyna1, Orm1, Tmem176b, Chrm3, Mug5, Lcn2, Itih4, Slc41a2, Dnai1, Lrg1, Hp,
Irak4, C3, Cpne8, Egfr, Snx10, Kng2, Mx2, Il1rn, Slc37a1

Set: Liver RNA M27 Module (White) PMID26900923
Study: PMID:26900923
